Organism: Homo sapiens
Source: Enrichr library LINCS L1000 CRISPR KO Consensus Sigs
Set type: genes differentially expressed after knockdown, knockout, mutation or overexpression of the named gene
Resource: https://maayanlab.cloud/sigcom-lincs/#/Download

Up-regulated or higher (237):
ADA2, ADM, AHNAK2, AK4, ALCAM, ANPEP, ANXA1, AP2S1, APOL1, ARHGEF6, ARMCX2, ATP6V1A, ATP6V1D, ATP6V1H, BAMBI, BBOX1, BCAS2, BPIFA1, CA12, CA2, CALR, CAPG, CASP10, CAST, CDCA4,
CDKN1A, CFB, CFI, CHI3L1, CHL1, CIAO3, CLDN8, CLTB, CNN3, CNOT4, COL3A1, COL5A1, COL5A2, COPG1, CRABP2, CSF2RB, CTSK, CUTA, CX3CL1, CXCL10, CYBB, CYP1B1, DCXR, DEFB1, DEPP1,
DIPK1A, DIRAS3, DNAJC6, DOCK10, DOK5, DPYD, DUOX2, DUSP11, EFEMP1, EFNB3, EIF5A, ERAP1, ETV5, EVI2A, FAM234B, FBP1, FCGBP, FECH, FGA, FGB, FGF1, FGG, FHIT, FMO1, FXYD5,
GABRP, GBE1, GDF15, GLDC, GLUD1, GMFG, GNAS, GPX1, GRB7, GSTO1, HDAC9, HK2, HNRNPL, HTRA1, ICAM2, IFIT1, IFIT2, IFIT3, IFIT5, IKBKE, IL2RG, IQSEC1, IRF1, JAG2, JCHAIN,
KCTD12, KDSR, KLF10, KLK10, KLK5, KLK7, KRT14, KRT15, KRT17, KRT23, KRT5, LAMP5, LAPTM5, LDOC1, LGALS3BP, LSM5, LST1, LY96, MAL, MBD2, MCUB, MFAP3L, MICB, MINPP1, MME,
MT1E, MT1F, MT1G, MT1H, MT1HL1, MT1X, MT2A, MUC5AC, MXRA5, MYOF, MZB1, NCAN, NCDN, NME1, NPHS2, NT5E, OAS2, OLFML3, OXTR, P2RX5, PAK3, PBX3, PDCD4, PDE8B, PDGFC,
PDZK1IP1, PEG3, PF4, PLA2G4A, PLAAT4, PLAT, PLAUR, PLIN2, PLPBP, PLPPR4, PLXNC1, PNMA8A, POSTN, POU2AF1, PPBP, PPDPF, PRKCI, PROS1, PTPRO, PTX3, R3HDM1, R3HDM4, RASGRP1, RCAN1, RCN1,
RGS10, RGS4, RIPOR2, RPS27L, RTP4, SCG5, SCGB2A1, SCN3A, SCPEP1, SCUBE2, SELENOW, SELL, SEMA5A, SLC4A4, SLC6A14, SLC7A1, SLIRP, SMCO4, SMYD2, SPRED2, SRC, SRGN, SSBP2, SUPV3L1, SUSD4,
TATDN2, TCEA1, TCL1A, TCTA, TFPI2, THBS1, THBS2, THY1, TIMM22, TIMM9, TM9SF3, TMEM140, TNFRSF12A, TP53I3, TRIM21, TRIM22, TRIM8, TUBB2A, TXNL1, UBE2L6, UCP2, UMOD, UROD, VDR, VEGFC,
VPS4B, VTCN1, VWA5A, WASHC4, WDR7, WWC1, XBP1, XPO7, ZFP36L2, ZMAT3, ZNF217, ZNF395

Down-regulated or lower (247):
PHACTR2, CXCL1, MYO5C, CST4, SPARCL1, RESF1, AOPEP, UCKL1, PRUNE2, BMP2, PIR, UGT2B17, TAGLN, PMP22, CXCL6, GDE1, ACTN2, CCL4, KLHL41, ENPP2, LPCAT1, HOPX, PROCR, PAGE4, S100A12,
ARGLU1, SI, GNA11, PTGS2, WSB1, MYH2, PSMD4, DST, CA3, CFD, IL11, ME1, SELENOP, NIT1, SRSF1, RNFT1, TNC, PON3, ITM2A, MET, PLCB3, CD46, NFATC3, ZBTB20, KIF5B,
PELO, OSR2, PILRB, SVIL, NBPF10, THBS4, COL4A3, AKAP7, LGR4, ALDH3A1, SMPX, MYL2, SLC12A2, GLUL, BTBD3, LIMCH1, GPX3, ARID1A, DUSP1, ID2, CUX1, MID1, TCIM, RPS4Y1, RNASE1,
PTCH1, ACE2, SYNE1, FOXF1, USP13, RAB40B, AKR1C2, TGFBI, SPRY2, ALDH3A2, PDLIM5, IL13RA2, TPM3, PERP, ZBTB35, DACH1, PCSK5, PLN, RPS6KA5, KAZN, TBX3, HPGD, RAD23B, RBPJ, ACTG2,
ATP8A1, CSRP3, BCLAF1, RHOB, AUTS2, KRT20, DIXDC1, BMP4, XCL1, FBN2, PRKCZ, HNRNPH3, ZKSCAN1, ATP2A2, HTATIP2, RNF146, SLC26A2, CPA3, ABCG1, LGR5, CXCL3, S100P, CCL2, TNNC2, HSPG2,
CADM1, CST1, CLU, PTK2, MB, SPON1, PLCB4, TNNI2, TSPAN4, HOXA10, CD99, APOA1, GPM6A, ACTA1, AK1, MN1, CEACAM6, ARL6IP5, SLC1A1, AKR1B10, TSPAN8, KANK2, ELP1, TNNC1, MAP7,
CHRDL1, ACKR3, SRSF7, AMACR, CD34, ETS2, HSPB8, MYOT, MYL1, ABCB1, CITED2, CYP26B1, SPINK2, ASPH, CAVIN2, TTN, CST3, DES, TBL1X, NKTR, GRB14, CACNB2, ANGPT1, HBB, FABP4,
TFF1, LPP, C1QTNF3, TMPRSS11E, REV3L, ANXA6, ACADVL, GABRE, MYH3, ZDHHC11, MYH11, DKK2, PDZK1, FHL1, TPD52L1, GPR37, SLC27A2, AKR1C1, FNBP1, SEMA6A, CDS1, GSTA4, MERTK, CXCL5, ACTC1,
TNIP1, DNMT3A, MAP3K5, MGP, MGST3, PNISR, PRKCB, ALDH2, PLA2G2A, SYPL1, CES1, MFAP4, SLCO4A1, RBPMS, RHOBTB3, FILIP1L, FXYD6, CST7, CEP350, CALML4, BAG2, REG3A, AGR2, ELANE, MYBPC2,
KDM5D, ANXA3, AKR1C3, RPL10, YBX3, FUT9, FGF13, FZD5, IFNGR1, ATXN1, IMPA2, SRSF10, MYLIP, CLGN, ALDH1A1, ABCC3, APMAP, PNN, CKM, MYBPC1, TRPA1, SLC38A1

Gene list: NKX3-1
